Voriconazole_MIA PaCa-2
Homo sapiens, Harmonizome dataset Tahoe Therapeutics Tahoe 100M Perturbation Atlas

Voriconazole perturbation in MIA PaCa-2 cell line (Tahoe Therapeutics)

Set type: drug perturbation
Association: gene-drug perturbation associations by differential expression of gene following drug perturbation
Measurement: gene expression by RNA-seq

Increased expression (100):
DST, GBE1, ERRFI1, NFAT5, CAPRIN2, SLC4A7, FNIP1, PLK2, MKI67, CENPF, POTEF, PODXL, IMMP2L, MACF1, SLK, TOP2A, IL1RAPL1, ESYT2, TSC22D1, UACA, MBNL2, EEF2, KTN1, RUNX1, ITPR3,
PHLDA1, BNIP3L, SMG1, FTH1, NAV2, PRELID2, DOCK11, YEATS2, EFNA5, CADM2, MSN, KCNMA1, ENO2, BCAR3, EEF1A1, CSMD3, ANKRD36, F2R, RAB27B, CLTC, UBE2E3, NCEH1, APOLD1, SDK1, SERPINA3,
PCDH1, BIRC2, HPCAL1, SEMA3A, IFIT2, HDAC9, LOXL2, EGFR, PYGL, HLA-A, CDK19, RAD51B, ADAM10, SLCO1B3, DENND1A, DNER, WNK1, CD109, TRIP12, NEBL, MYO10, ARRDC3, GCNT2, VCL, SMAD4,
NT5E, EHBP1, EXOC4, AGAP1, PIAS2, OGT, ARF6, ZNF121, ZNF146, YWHAQ, MBNL1, EIF4G2, SGK1, NUP58, CNBP, TGM2, ZNF160, SRGAP1, HNRNPA1, TPRG1, LYST, UAP1, TTC28, ZNF91, TP63

Decreased expression (100):
- GAPDH (glyceraldehyde-3-phosphate dehydrogenase)
- VIM (vimentin)
- HSPA5 (heat shock protein family A (Hsp70) member 5)
- TMSB10 (thymosin beta 10)
- MT2A (metallothionein 2A)
- HSP90B1 (heat shock protein 90 beta family member 1)
- PTMA (prothymosin alpha)
- UBC (ubiquitin C)
- AHNAK (AHNAK nucleoprotein)
- TMSB4X (thymosin beta 4 X-linked)
- TM4SF1 (transmembrane 4 L six family member 1)
- LOC112694756 (uncharaterized LOC112694756)
- MT1X (metallothionein 1X)
- RPL23 (ribosomal protein L23)
- TPT1 (tumor protein, translationally-controlled 1)
- EZR (ezrin)
- ACTG1 (actin gamma 1)
- EIF4A1 (eukaryotic translation initiation factor 4A1)
- RPS8 (ribosomal protein S8)
- MAP1LC3B (microtubule associated protein 1 light chain 3 beta)
- FUS (FUS DNA/RNA binding protein)
- JMJD1C (jumonji domain containing 1C)
- SEPTIN7 (septin 7)
- S100A10 (S100 calcium binding protein A10)
- RPS6 (ribosomal protein S6)
- FTL (ferritin light chain)
- JUN (Jun proto-oncogene, AP-1 transcription factor subunit)
- GARS1 (glycyl-tRNA synthetase 1)
- PABPC1 (poly(A) binding protein cytoplasmic 1)
- EIF1 (eukaryotic translation initiation factor 1)
- TNFRSF10D (TNF receptor superfamily member 10d)
- RPLP1 (ribosomal protein lateral stalk subunit P1)
- RPL19 (ribosomal protein L19)
- KLF6 (KLF transcription factor 6)
- RPL8 (ribosomal protein L8)
- RPL35A (ribosomal protein L35a)
- RPS27A (ribosomal protein S27a)
- ANXA2 (annexin A2)
- EMP1 (epithelial membrane protein 1)
- AP2B1 (adaptor related protein complex 2 subunit beta 1)
- GCLM (glutamate-cysteine ligase modifier subunit)
- RAB7A (RAB7A, member RAS oncogene family)
- S100A6 (S100 calcium binding protein A6)
- RABGEF1 (RAB guanine nucleotide exchange factor 1)
- MT1E (metallothionein 1E)
- TAF1D (TATA-box binding protein associated factor, RNA polymerase I subunit D)
- H1-0 (H1.0 linker histone)
- P4HB (prolyl 4-hydroxylase subunit beta)
- RPL12 (ribosomal protein L12)
- WSB1 (WD repeat and SOCS box containing 1)
- GNAS (GNAS complex locus)
- PHLDB2 (pleckstrin homology like domain family B member 2)
- WDR45B (WD repeat domain 45B)
- RPS24 (ribosomal protein S24)
- POLR2A (RNA polymerase II subunit A)
- ZMYND8 (zinc finger MYND-type containing 8)
- HSPA9 (heat shock protein family A (Hsp70) member 9)
- RPL5 (ribosomal protein L5)
- RPL26 (ribosomal protein L26)
- NAP1L1 (nucleosome assembly protein 1 like 1)
- NPR2 (natriuretic peptide receptor 2)
- RPLP2 (ribosomal protein lateral stalk subunit P2)
- PRDX1 (peroxiredoxin 1)
- RPL38 (ribosomal protein L38)
- RPL11 (ribosomal protein L11)
- SLC38A1 (solute carrier family 38 member 1)
- IARS1 (isoleucyl-tRNA synthetase 1)
- RPL35 (ribosomal protein L35)
- IFRD1 (interferon related developmental regulator 1)
- RPS19 (ribosomal protein S19)
- SMURF2 (SMAD specific E3 ubiquitin protein ligase 2)
- HNRNPA2B1 (heterogeneous nuclear ribonucleoprotein A2/B1)
- NUCKS1 (nuclear casein kinase and cyclin dependent kinase substrate 1)
- ARID4B (AT-rich interaction domain 4B)
- NF1 (neurofibromin 1)
- PRRC2C (proline rich coiled-coil 2C)
- YBX3 (Y-box binding protein 3)
- YBX1 (Y-box binding protein 1)
- RPS20 (ribosomal protein S20)
- RTN4 (reticulon 4)
- RPL36 (ribosomal protein L36)
- TPI1 (triosephosphate isomerase 1)
- RPS16 (ribosomal protein S16)
- YWHAZ (tyrosine 3-monooxygenase/tryptophan 5-monooxygenase activation protein zeta)
- SQSTM1 (sequestosome 1)
- PDIA3 (protein disulfide isomerase family A member 3)
- RPS21 (ribosomal protein S21)
- MORF4L2 (mortality factor 4 like 2)
- OGA (O-GlcNAcase)
- RPL34 (ribosomal protein L34)
- NAMPT (nicotinamide phosphoribosyltransferase)
- RPL18 (ribosomal protein L18)
- RPL4 (ribosomal protein L4)
- NFE2L2 (NFE2 like bZIP transcription factor 2)
- CAPZA1 (capping actin protein of muscle Z-line subunit alpha 1)
- TAX1BP1 (Tax1 binding protein 1)
- CELF1 (CUGBP Elav-like family member 1)
- ANXA1 (annexin A1)
- TFRC (transferrin receptor)
- RPS23 (ribosomal protein S23)
